Organism: Homo sapiens
Source: Enrichr library LINCS L1000 Chem Pert
Set type: genes differentially expressed after treatment with a drug or compound
Resource: https://clue.io/

Up-regulated or higher (36):
ALG12, DMWD, TMEM230, MSH6, ARIH1, KIF17, APMAP, SLC14A2, CPN2, CIZ1, CDC14B, ETV2, COPS7B, COPS8, ADH5, C1orf35, CLTA, ENPP1, BAZ2A, ANKRA2, ATP2B1, HLA-DRA, NAXD, CLDN15, APBA1,
BMP10, EPOR, CDK2, CORO1A, CA12, ARHGAP28, CYP51A1, PROS1, GNB5, CHRDL1, BATF

Down-regulated or lower (24):
- CASP3 (caspase 3)
- PSME2 (proteasome activator subunit 2)
- LLPH (LLP homolog, long-term synaptic facilitation factor)
- IFI44L (interferon induced protein 44 like)
- KIF18B (kinesin family member 18B)
- INVS (inversin)
- TGFBR2 (transforming growth factor beta receptor 2)
- ATP2C1 (ATPase secretory pathway Ca2+ transporting 1)
- CES3 (carboxylesterase 3)
- GFI1B (growth factor independent 1B transcriptional repressor)
- PPFIBP2 (PPFIB scaffold protein 2)
- IQGAP1 (IQ motif containing GTPase activating protein 1)
- CNOT3 (CCR4-NOT transcription complex subunit 3)
- LILRB3 (leukocyte immunoglobulin like receptor B3)
- AURKA (aurora kinase A)
- IL27RA (interleukin 27 receptor subunit alpha)
- ACTB (actin beta)
- IL16 (interleukin 16)
- ABCC6 (ATP binding cassette subfamily C member 6)
- GNB3 (G protein subunit beta 3)
- IL6ST (interleukin 6 cytokine family signal transducer)
- LSR (lipolysis stimulated lipoprotein receptor)
- DUSP3 (dual specificity phosphatase 3)
- COMT (catechol-O-methyltransferase)

Set: CPC011 VCAP 24H-indatraline-10.0
